Genes Up-Regulated In Expression In The Heart Of Mice Inducibly Expressing Celf1 For 72 H GSE56185
Homo sapiens, Enrichr library HDSigDB Human 2021

Study: GSE56185
Set type: gene signatures collected for Huntington's disease research
Resource: https://www.hdinhd.org/

Genes (1297):
PSMC4, HSF4, CD101, MARCO, QRFPR, H2AC4, HNRNPH1, CCDC186, UBE2I, KIAA0753, FCRLB, TMEM128, KLHDC7A, GDF15, ZNF583, ABI1, MCM5, MIX23, INHBC, RNF2, VPS45, BOD1L1, MED4, RBBP6, CD2AP,
ORMDL2, ZMYM1, NHLRC3, PPP1R1C, OSGIN2, ACBD5, STYX, PSMC5, SH2D5, HELLS, ZNF600, ASH1L, ARL14EP, CHD2, HEATR9, ODR4, ARHGAP22, ATAD2B, PRP4K, SFMBT1, API5, XRN2, DHRS2, NECAP1, MYNN,
EXOSC8, MADCAM1, TGM5, NKTR, EAPP, BPNT1, NOP58, PSMD8, MAP3K14, SOCS4, MAD2L1BP, RB1CC1, RBBP8, CCDC47, RFLNA, CASP4, TM9SF4, KLHL11, TRIAP1, LUC7L3, CALM3, NAA15, USP42, MTPN, MORC4,
CALM2, SLC39A7, UTP3, ERO1A, ZNF445, ZFC3H1, TCL1B, ARTN, SKP1, IFT54, RTRAF, MPHOSPH8, CHMP3, ZBTB44, ATP6V1C2, MAP3K8, EOLA2, PTEN, AKAP14, FAM133A, OR9A1P, PAFAH1B2, RBIS, TRIM69, GPR156,
GOSR1, TERT, ZNF146, VCPKMT, VGF, BCLAF3, ANAPC7, HSP90B2P, ZNF180, TERB1, TMEM209, UBFD1, HIF1A, GBP3, DHX15, TSHR, PPIL4, DCUN1D3, TDP2, IFNA6, CENPC, PSMA6, MPHOSPH6, CCDC86, EGR1,
GGPS1, SLC26A3, SETD1A, PPP1R2B, DRD4, SRSF5, SASS6, RCC1, CPSF6, NKAPD1, EIF2S1, IL21R, PIK3R3, ENC1, CCDC117, PSMC1, SLCO4A1, IFNA13, POLK, ZNF471, TMF1, MED1, TGS1, TMPRSS12, P4HB,
SUGT1, GNPNAT1, DCXR, GTSE1, MBTD1, OR2C1, ZNF99, ANKS3, PTP4A1, RSRC2, CAPZA1, MCM7, OTUB2, PPP2R5E, ATG12, TNFRSF4, TEC, MAK, AMN, BBC3, TNFRSF10A, IL10, PRPF38B, PPM1D, RAD51,
EDARADD, AASDHPPT, TRPM7, GBP1, ZNF426, HMGN5, PRDM14, WRAP73, SFPQ, ATP6V1B2, IPPK, RAB5C, EIF5B, HSP90AB1, GOT1L1, EED, HDGFL3, TNFAIP3, UPF2, INTS6, RUFY2, LIF, NABP1, KIDINS220, GAN,
LIN9, NUS1, PNN, SERTAD1, RAMACL, FAM133B, FANCD2OS, RAB6C, DMTF1, IFNA2, RSBN1, ABHD5, GLIPR1, TNRC6B, ZNF880, BMP8A, TKTL1, GLIPR1L2, G2E3, CSF2, PIDD1, RAB44, PLEKHF2, SLBP, BTG2,
TXNDC9, NIFK, XCR1, ANKRD12, IFNA10, PPP1R2P1, TNFRSF10B, TDRD12, ZNF597, SHLD2, ARHGEF4, CKAP5, CD5L, ASCL3, EDEM1, ERCC5, SYCP2, SNRNP40, HSD17B13, SEBOX, PYHIN1, STARD6, CILK1, SPACA3, EIF1AX,
TFRC, RNF103-CHMP3, VPS26A, LRRD1, FASTKD5, SLC7A6OS, ZNF274, SPAG1, INTS12, MAP4K1, TEX10, CLINT1, CCL2, MOAP1, TSC22D2, PTPN2, EXOC5, ZC3H15, SESN2, ARPP19, OXR1, CXCL2, NDC80, GBP2, TAC4,
TRIT1, MATN3, NUBP1, RRP36, CCDC163, PPP2R3C, MKLN1, BICDL1, FILIP1L, VIPAS39, PDPK1, GTF3C6, ERICH6, GSS, CANX, EXOSC9, GLRX3, SPATA21, RIC1, CPT1C, CEP170B, TPRKB, GNRH1, NUCKS1, SMARCAD1,
RESF1, BAK1, AHCY, EIF1AY, BDKRB1, FEM1C, KMT2C, CSF2RB, CEP89, ARHGAP15, PKD1L3, ZC3H4, POLDIP3, PRSS53, BFAR, CCDC17, TAP1, UPF3B, FZD5, USP45, BZW1, RICTOR, LEO1, PNRC2, CNOT7,
CRYBA1, RAD51D, BCLAF1, HNRNPC, NUP35, SCAF4, SETD2, CSRNP2, DNALI1, ZNF385A, OSMR, JMY, SRR, XPA, BUD31, SLC71A1, LIMK2, BBS4, PPP2R2A, UFSP2, EXPH5, CCDC198, CHAMP1, ST7L, MORC2,
NUP153, ZNF451, ESX1, ZSCAN25, MRS2, PPP4R3B, SQSTM1, CELF1, CSF3, ZNF790, FAR2, ITPKC, SLC18A2, SLC19A2, VPREB3, RBM12, HSP90AB3P, ADSS2, NHP2, ELL2, NAT8, ZNF208, PAN3, KIF18B, SELE,
AAAS, NME1, HNRNPD, MAP3K2, CASP8AP2, ZNF688, PHF10, HCRT, TMX2, MTERF4, LRIT2, PLK2, NIPAL4, PRR30, TAF3, MFAP1, MC5R, DIRAS1, FOS, RBM12B, TTC14, CMPK1, TMEM200A, SSB, BMPR1A,
PLA2G2E, LUC7L, SIMC1, GPR151, NOC3L, PLAUR, ZCCHC12, EFNB2, N4BP2L2, PHLDA3, RBM34, ZNF670, QTRT1, EIF1AD, GUF1, RALA, IFNA8, VCPIP1, UBE2J1, SERPINA3, OR52B2, COQ10B, ADAMTS4, CCL22, IFNA1,
HINFP, PBDC1, HNRNPU, MAX, SAP30BP, SAA2, MET, ARNT, PIP5KL1, RABGEF1, EEA1, SNIP1, PSMD14, TXNL4B, NIN, BSDC1, SAA3P, TTI2, HMOX1, RPE, SAMD4B, ZUP1, ATG3, HSPA9, CDX4,
MSANTD2, CREBRF, CLP1, TRIM15, GFER, MTF2, SAXO2, PCF11, ICAM1, GATAD2B, HIRIP3, ZNF107, ZNF91, BTAF1, RIOK2, EVPL, ATG14, RRM2, ESF1, UBE2D2, MNDA, LIN7C, GMPR2, MORF4L2, TAS1R2,
PSMD11, EIF3A, ZNF394, TRIM13, LUZP1, SLC35F2, ZNF408, TP53, GTF2E1, DNAH9, HSP90AA1, NPPB, PDCD10, RAB1A, ZHX1, PRIMPOL, TRMT10C, SLC2A9, UTP11, DNAJB9, TSR3, MAPK8, GHSR, ATAD5, DCAF10,
MIER1, CENPT, PLCD4, BTBD10, ZNF729, PLK4, SURF1, PANK3, MCEMP1, EIF2S2, UBXN2A, VPREB1, BAZ2B, CWF19L1, GEMIN6, SLC5A4, IL1RN, TET2, KIAA1143, GPKOW, NSRP1, PMM1, ORC4, RAB5A, ATP6V1A,
NUP50, ZNF692, INTS2, ELOC, ZKSCAN5, SHISAL2B, PRL, SOS1, ST13, SAXO4, ELOA, KDM4A, CCDC88A, DEPDC7, MSH6, WDR91, ZMYM5, STRBP, CUL4B, ELMO3, ATP4A, TOP2B, USP53, ETV3, ERP44,
GRAMD2A, PPM1N, HMGCR, SLU7, NIPBL, VPS37A, FAM219A, MIB1, ZKSCAN8, UBXN4, ERBB3, SKA2, RNF121, KHNYN, TAF15, NAT8B, UVSSA, MAK16, YTHDF2, PCGF3, OR5K1, TAS1R3, GPA33, TRA2A, HERC4,
POT1, AMH, INO80, DDX5, WDR75, KBTBD2, CHORDC1, DPPA2, CHRNE, MESP2, ELAPOR1, HSP90AA4P, MEGF11, IFNA17, NCBP2, ALKBH8, MDM4, FBXW7, CDV3, DAO, EGR2, DDIT4L, NOL6, RUVBL2, ZSCAN10,
THAP12, SLC25A18, ARID4B, PSMD13, RDH16, MED10, USH2A, THBS1, RNF216, GPALPP1, ZBTB5, MEX3C, SRFBP1, AFF4, ABHD4, RHEB, CCR2, CFHR1, CCSER2, SPAST, SF3B1, GSPT1, PHC3, RPP30, KNOP1,
ZMAT2, IFNA7, TAS2R3, CD164L2, RCHY1, NAT1, PMP2, PPIG, CCDC66, KCTD11, SPC25, SLC10A3, BMP8B, GPR87, ABCD4, RANGAP1, ARHGAP11A, DSG1, ZWINT, HNF1A, SOCS3, APOL1, CTR9, NFKB2, CH25H,
RAB18, DEK, SPHK1, TAOK1, CYB5D1, RIPK1, TMEM39A, GMPS, APC, ZNF333, NCBP2L, XRCC1, CALHM5, REV3L, APOBR, ALX3, GNAQ, IFNA5, NFKBIZ, HSP90B1, RNF4, GTF2F1, ETF1, POU2F1, TBX6,
UBA6, MRPS22, COPS2, ADRB3, SLC2A6, RNASE3, ZNF3, ZFX, TBC1D15, MITD1, MSH4, CASP3, BMI1, SLC25A36, FLVCR1, TMPRSS5, SMARCA5, SMN1, FKBPL, GNAI3, PLEKHA8, RAD52, TOPORS, FBXW9, IFNA4,
APPBP2, CPNE1, APOL4, CEBPZ, CDKN1A, HNRNPDL, ACTG1, IL23A, HNRNPLL, TLR7, HDX, PTX3, ERLEC1, LRIF1, PLS1, SLC66A3, PPP3R1, ANXA5, TRIM23, GAST, RNMT, RLF, MATR3, TNFRSF10C, LPGAT1,
NUCLEOLIN, PTPN23, KLHL22, CALM1, GRIK5, HNRNPR, BCAP29, CCP110, UBE2D3, SLC6A20, ZKSCAN1, CACYBP, RFX7, SUMO1, SRSF10, ZNF322, NBEAL1, CDK12, DMXL1, STOX2, TXNL1, PARG, GSR, PSMD4, DCUN1D1,
ARHGAP5, ACTR2, EGR3, H2AC8, ANKMY1, JUNB, FPGT, CDH11, ALG10B, TRPC1, PPP4R2, CAMLG, BGLAP, RAB40C, WDR44, TNFRSF10D, EIF3J, TUBB6, KIF20B, DRC1, SNRPD1, TGFBR1, LDLRAD1, GPR31, PAPOLG,
CERCAM, ESCO1, MOB4, SMU1, PDCD2, MYOZ1, SYNCRIP, TOMM70, ASPM, FMR1, UBN2, TUT4, IMPACT, SMARCA1, PTPN4, ZNF398, DDX60, PRRG2, ATF7IP, NCF2, EIF4A1, CCDC137, TMEM140, GMEB1, ZXDA,
SCYL2, MLEC, CCDC59, ANKDD1B, ZFAND2A, NDEL1, IQCB1, MFSD8, KCTD5, PFN2, GADD45B, EIF3G, TMED5, HMMR, ZRANB1, ZXDB, ADGRB1, RBM26, WAPL, CASP5, SMG1, BRIX1, DNTTIP2, PTPN1, TCEANC2,
OTOR, RAPGEF6, TTC1, TSPYL2, JAK2, BSCL2, MPHOSPH10, TSR1, HOMEZ, RD3, IFNA16, DCP1A, ARL5A, SAT1, IMPDH2, RC3H2, NPM1, HNRNPCL4, DDX52, SELP, DNAJC3, KHDC4, GTPBP4, DZIP1, FAM186B,
CLDN9, HSD17B6, IFNA21, MED19, NMD3, SLC25A48, RAB6A, METTL27, EHHADH, PPP4R3A, ARL5B, CLOCK, NASP, TXLNG, ZNF124, SECISBP2, SCN3B, DESI2, EIF2B1, LY96, FNBP1L, CTDSPL2, RBMX, TCAF2, CFHR2,
PHEX, NEMF, SEMA6A, ZCCHC18, ATF7, USP37, CBLL1, NFATC3, MAPRE1, PTPN6, MEP1B, APBB1IP, NT5C3A, IRF2, ZNF280C, FGF23, METTL6, HENMT1, MOB1B, CXCL3, DKK4, KATNA1, KLB, EIF5, SPRED3,
APOL3, MED13, ABRAXAS2, MAFK, TAF13, ZNF518A, MSR1, AUNIP, ZNF654, RNF103, ZFAS1, CEP295, U2AF1, OR5AU1, SDE2, MDM2, THAP1, POLR3E, SGPP1, CCDC18, KRIT1, NAA16, NKX2-8, PSMB1, DIDO1,
DFFB, CD302, PGGT1B, FIP1L1, UBAP1, ARRDC3, GTF3C4, TOR1B, TM4SF20, ZBTB37, ATF2, DDX24, CFL1, CRYGA, ZNF750, BBX, CBLL2, ADAM8, GUCA1B, KPNA4, PHIP, EDA2R, GNL3, H2AJ, CSTF1,
SLC28A1, RTTN, MGA, TAB3, LLPH, RRH, FZD3, ALDH8A1, ZNF136, GPATCH3, TNFSF11, RAMAC, DNM1L, TMC4, MTIF2, PRPF39, ALKBH1, SELENOS, TERF1, ELAVL4, NFATC2IP, ZNF397, SAA1, SPATA1, LNPEP,
TP53INP1, PDIA3, SCML2, THYN1, SLC35D1, PPP2R5D, EID3, TENT2, ATOH7, CLPP, RND1, TMX3, CCDC39, IPO7, YARS2, CCDC15, KDM2A, TMEM17, MYD88, LAMP2, PRPF40A, PARP6, UTP18, SH3YL1, BRWD3,
MARCHF7, RASSF1, KLHL42, KAT6A, ATRX, ZWILCH, ST13P4, GPBP1, FAS, MYBL1, PRRC2C, TNFRSF11B, ZSCAN21, SIRT1, FAT1, ZNF207, TMEM178B, KIN, YIPF5, LRRC24, PPP2R2D, RFESD, PHAX, WHAMM, POLR1G,
ALG10, ACTR1A, APOL2, ASCL2, ATF3, NGB, TEDDM1, MLLT11, BBS5, MTDH, TCAF2C, SMC4, BLOC1S6, PPP6C, PLEKHA8P1, PRSS46P, MFSD2A, YIPF3, NIF3L1, COMMD3-BMI1, LEAP2, SMG8, AP3S1, SPDL1, RC3H1,
INO80D, SAMTOR, ATL2, UBE2V2, CRNKL1, ARHGAP19, NAPB, PSMC3IP, CALR, CCAR1, PHF3, RAB6D, SDAD1, NAT2, ZFYVE16, AZIN1, AP1S2, CCNT1, ST13P5, WBP4, PIKFYVE, APAF1, RPS27L, PDPK2P, SNRNP48,
CDC73, CHD5, YPEL3, AGO3, PPM1A, ATAD1, RAC3, AOC2, MYSM1, PHF8, HNRNPCL2, OSER1, PSMD7, EPGN, CDC27, CNOT9, IKZF5, APOBEC1, TGM6, FABP7, TIPRL, PLAA, TBC1D8, CHD8, DDI2,
CSNK1G1, MRC1, ZNF878, FAF2, TCTN1, FRS2, SACK1H, TOR1AIP2, CFAP206, TNRC6A, YOD1, PSMB6, BDP1, TAF5, COG8, TTBK2, CCL7, TBR1, NOP2, REXO4, KMT2A, SMN2, SVOP, ZNF836, PDCD4,
LRRC45, ABCC12, JAK3, ZFR, IFNA14, CPLX3, CCL17, FTSJ3, WBP11, OR5K3, DDIAS, TMA16, RNGTT, CPEB4, EI24, AKAP8L, OLR1, CEP83, CEP170, SLC3A2, POLR1C, NFYB, HAT1, RNASE2, DYNC2H1,
DDX4, ZNF267, HNRNPCL1, RPS27, CSNK1G3, CEBPE, PLXNA1, RAB8B, RIOK3, ZNF148, PLS3, CBFA2T2, RBBP8NL, RPUSD2, CST9, PTPDC1, MVP, EOLA1, AEN, LSS, EIF4A2, UBE2O, RNF113A, CDH3, ZNF281,
PLAGL2, SCG5, CIMIP2A, HAAO, KLHDC9, MIER3, CCNO, SENP5, GCLM, NFYA, MAP7, ZNF841, ALG11, MREG, PHF1, ZBTB41, OR2Y1, BCL2A1, COX20, STAM, RIPK2, USP3, CCNL1, UBE3A, VBP1,
IL2, SWT1, BCL3, RANBP2, CST9L, RPEL1, SLC27A3, AMMECR1L, TOP1, DDX56, SARNP, MTF1, RNF181, QPRT, SLTM, KDELR2, ZNF780A, BET1L, PSMA5, SNX16, WASHC4, PHOSPHO2, LARP4, SPAG5, TXNRD1,
LIN54, ABCC2, CDK7, KIFC1, CNOT4, CXCL1, FAM8A1, HLTF, COL7A1, ZNF644, ZC3H13, DDX21, FANCM, FBXO45, PPP1R15A, ZMAT3, KLHL10, ZNF365, FAM216A, YTHDC1, REL, CBY1, PIK3C2A, NOM1, IL18,
PPP1R2, SLC23A3, OR5M11, TAF7, FSCN2, NKAIN2, GPBAR1, SMC3, VPS35, PRKCI, USP38, RFXAP, EVI5, ANKRD13C, PYCR3, PAF1, VCAM1, BNIPL, TRIM63, CHRNB2, UFM1, GOLGA7, NSA2, ZNF493, EMC7,
ZRANB2, KRR1, MUC19, TMEM236, FAM76B, NEK5, SULF2, SON, MLLT10, H1-6, OMG, CST9LP1, MPPED1, NSUN6, HVCN1, OR5K2, TMTC3, PSMB3, VPS36, PTGES3, WDR55, HMCES
